Organism: Homo sapiens
Source: DSigDB
Evidence: expression signature from Connectivity Map microarrays

Up in MCF7 cells (1):
- IFI6 (interferon alpha inducible protein 6)

Down in PC3 cells (47):
- SLC16A1 (solute carrier family 16 member 1)
- NBPF15 (NBPF member 15)
- SCAMP1 (secretory carrier membrane protein 1)
- NBPF10 (NBPF member 10)
- MET (MET proto-oncogene, receptor tyrosine kinase)
- UBE4B (ubiquitination factor E4B)
- NBPF7P (NBPF member 7, pseudogene)
- NBPF11 (NBPF member 11)
- EML4 (EMAP like 4)
- CANX (calnexin)
- ATP6V1A (ATPase H+ transporting V1 subunit A)
- EXOC5 (exocyst complex component 5)
- APLP2 (amyloid beta precursor like protein 2)
- ATM (ATM serine/threonine kinase)
- NBPF9 (NBPF member 9)
- KLHDC10 (kelch domain containing 10)
- UBR5 (ubiquitin protein ligase E3 component n-recognin 5)
- ARFGEF1 (ARF guanine nucleotide exchange factor 1)
- SKP2 (S-phase kinase associated protein 2)
- YWHAE (tyrosine 3-monooxygenase/tryptophan 5-monooxygenase activation protein epsilon)
- PKP4 (plakophilin 4)
- NBPF14 (NBPF member 14)
- RYK (receptor like tyrosine kinase)
- TOR1AIP1 (torsin 1A interacting protein 1)
- ILF3 (interleukin enhancer binding factor 3)
- ASPH (aspartate beta-hydroxylase)
- TBL1XR1 (TBL1X/Y related 1)
- MACF1 (microtubule actin crosslinking factor 1)
- NBPF8 (NBPF member 8)
- PRKDC (protein kinase, DNA-activated, catalytic subunit)
- SEC23A (SEC23 homolog A, COPII component)
- TMEM135 (transmembrane protein 135)
- CLIP1 (CAP-Gly domain containing linker protein 1)
- NOTCH2 (notch receptor 2)
- MSH6 (mutS homolog 6)
- NBPF12 (NBPF member 12)
- SMARCC1 (SWI/SNF related BAF chromatin remodeling complex subunit C1)
- TMED2 (transmembrane p24 trafficking protein 2)
- SFPQ (splicing factor proline and glutamine rich)
- KRIT1 (KRIT1 ankyrin repeat containing)
- APP (amyloid beta precursor protein)
- PREPL (prolyl endopeptidase like)
- EIF5B (eukaryotic translation initiation factor 5B)
- UBA6 (ubiquitin like modifier activating enzyme 6)
- PALM2AKAP2 (PALM2 and AKAP2 fusion)
- NSD2 (nuclear receptor binding SET domain protein 2)
- DNAJB6 (DnaJ heat shock protein family (Hsp40) member B6)

Up in PC3 cells (15):
TCF3 TXN RPS11 APLP2 RPL38 EEF1D EIF4B NPEPPS NUCKS1 DSC2 NPM3 RPL14 RAD23B RCC1 H1-3

Compound: ceforanide
